Gene list: naproxen-1706
Species: Homo sapiens
Database: Harmonizome dataset CMAP Signatures of Differentially Expressed Genes for Small Molecules
Set type: small molecule perturbation
Association: gene-small molecule associations by differential expression of gene following small molecule perturbation
Measurement: gene expression by microarray

Increased expression (99):
HEXA, F3, KIDINS220, TNKS2, TPR, SLC48A1, USO1, UBOX5, CD44, CDH6, CSTF2T, BMP4, BCAM, DHX9, STRN, SORT1, PTCRA, MARCKS, RANBP3, FBXO42, FBXO11, NEK1, PPP1R3D, AP1S1, TSPAN9,
STX7, CALM1, ADM, ENDOD1, TOP3A, COX6A2, FLOT1, ASB1, ATF6B, QRSL1, PDP1, KRAS, C21orf91, CENPO, GAN, NF1, ANP32A, GSPT1, NRF1, STK16, INO80B, YTHDC1, RABEP2, ABHD2, ARTN,
SCAMP1, DOCK5, INPP5B, FKBP10, CEP350, CYP26A1, JPT2, SH2B1, SMC3, AP2B1, GOLIM4, SPIN1, PLK3, CHML, WDTC1, CD58, LOC257152, RAD51B, BIK, ATG3, ENPP4, NAIP, BICDL1, MAP3K4, SGK1,
ZNF747, GPRASP1, PEX26, IRF6, PPP2R3A, MAX, PLCG1, TH, PPM1A, RAD52, NDE1, SLC35E2A, CCDC93, G6PC3, SDC3, CKAP4, PIP5K1A, ARC, FBXO31, TANC2, ATP13A3, PBX2, PPP1R12A, ATAD5

Decreased expression (98):
A1CF, ABHD17B, ACAD10, ADAT1, ALPK1, ANP32A-IT1, ARHGDIB, ARHGEF16, ARRB2, ATP8B1, BCAS1, BCL9, C1QTNF3, CCDC170, CCDC85C, CLN6, CNR2, DCAF10, DCP1A, DENND4C, DFFB, DNAJA4, EMSY, ERCC4, FBXW12,
FBXW7, FER, FGD1, FLCN, GBP2, GFOD1, GFPT2, GINS4, GNL1, GTF2H3, GUSBP3, HAUS2, HYI, IRF2BP1, IRF9, KIAA0894, KIF3B, KLHL27, KMT5A, LARS1, LOC202181, LOC390998, LRP5L, LTBP2, MAP9,
MAST4, MBTD1, MGC12488, MINDY3, NIPAL2, NRSN2, P3H1, PADI1, PC, PLIN3, PMEL, POLH, POLR1B, PRPF19, PTPRU, RALGPS2, RAPGEF6, RNF122, RPAP1, SCAI, SIDT1, SP140L, SPATA2L, SREK1IP1, SSR3,
STAG3L1, SUZ12P1, TCTN1, TIMM50, TMEM121, TNFRSF11A, TPCN1, TRAF2, TRIM16, TRMT2B, WDR76, WDR91, XPNPEP3, XRCC2, ZBTB39, ZNF160, ZNF205, ZNF430, ZNF510, ZNF652, ZNF696, ZNF721, ZNF778
